Gene set: CPD001 PC3 24H-nifedipine-10.0
Species: Homo sapiens
Database: Enrichr library LINCS L1000 Chem Pert
Set type: genes differentially expressed after treatment with a drug or compound
Resource: https://clue.io/

Up-regulated or higher (54):
ZNRF4 BDKRB2 ZNF329 RAD50 GUF1 ZSCAN12 CRY2 MIA2 POLR1HASP CEP68 PLXNA1 SMYD3 ZYX ADGRE5 RIMS2 ABCD3 ZRSR2 ZPBP KCNMA1 HK1 ENSA GGCX SYT11 ZNF93 ZNF787
IDH3A ZNF84 GDI2 P2RY2 ZNHIT2 ZNF79 ANK1 ZP2 ZZEF1 CYP2E1 ZNHIT1 ZSCAN16 PPP1R12B IDS CLU ZNHIT6 LGALS8 ETF1 XK AKR1C3 CRTC3 ZNHIT3 ZNF839 EYA2 ZNF783
PPP1R14B FBXO9 FUBP1 MTCL1

Down-regulated or lower (30):
AASS, ACOX1, AK2, AKR1C1, APOC4, APRT, ARID4B, ASGR2, ATXN2L, ATXN7L1, CALM1, CCDC198, CCKBR, CDKN2A, CLDN7, CLN5, CLN8, COPS3, DCUN1D4, DICER1, DYNC1LI2, EPHB2, ESRRA, FBXL6, GJB3,
NPY, PAGR1, STAMBP, UTP25, VIPAS39
